Gene set: puromycin, 2xEC50, 3 d 439530 human GSE6930 sample 3372
Species: Homo sapiens
Database: Enrichr library Drug Perturbations from GEO
Study: GSE6930
Set type: genes differentially expressed after treatment with a drug or compound
Resource: http://www.ncbi.nlm.nih.gov/geo/

Up-regulated or higher (279):
AAR2, ABHD6, AKAP12, AMD1, AMIGO2, ANKRD11, APEX1, APP, ARHGAP17, ARL6IP1, ARL8B, ARMCX6, ASPM, ATF4, ATP1A1, AURKA, BAG1, BAMBI, BBS4, BCAS2, BRD2, BRF2, BTG1, C11orf58, C8orf33,
CAB39, CALM1, CALM2, CAMLG, CAV1, CCNB1IP1, CCT4, CDC23, CDH11, CDIPT, CDKN2AIP, CEBPB, CENPE, CENPU, CERS2, CES1, CKAP5, CKS1B, CKS2, CNBP, COCH, COLGALT2, COX7B, CRA, CROCCP2,
CSNK2A2, CSTF3, CTR9, DAD1, DAPK1, DDIT3, DDX21, DDX5, DEF8, DEK, DIABLO, DIMT1, DNAJA1, DNAJB6, DNAJC24, DPF2, DRG1, DTL, E2F6, EAPP, EFNB2, EIF1, EIF2S2, EIF3D, EIF3L,
EIF4A2, EIF4H, EIF5, EIF6, EMC7, EXO1, FAM168B, FAM53C, FAS, FAT4, FNBP4, FOS, FRG1, FTH1, FTH1P5, FTL, FXR1, GABARAPL2, GABARAPL3, GADD45A, GAR1, GCLM, GNL2, GPR137B, GSTM3,
GSTP1, GTF2B, GTPBP4, H2AC6, H2BC12, H2BC5, HADHB, HDLBP, HLA-A, HNRNPH2, HSBP1, HSP90AA1, HSPA1A, HSPH1, ID2, IFT20, IGBP1, INA, IRS2, ITGB3BP, JADE3, JUN, KANSL2, KCMF1, KDM3A,
KDM7A, KDSR, KHDC4, KIF18A, KIF2C, LBH, LMNB1, LMO4, LRRC47, LRRC59, LSM1, LSM3, LY96, MAFB, MAFF, MAP1LC3B, MARCHF5, MARCHF7, MCL1, MGST3, MIB1, MOAP1, MORF4L2, MPHOSPH6, MRM3,
MRPL49, MRPS31, MYC, MYOM2, NBPF14, NBPF15, NCAPG, NDUFA9, NDUFC1, NELL2, NFIL3, NMI, NOP53, NPIPA1, NPM1, NR0B1, NXF1, ORC6, PEA15, PFKFB3, PFKP, PITPNB, PKD1P1, PLOD2, PMAIP1,
PPP1R15A, PPP6C, PPT1, PRDX1, PRKD1, PSMB6, PSMB7, PSMC3, PSMD14, PTRH2, PUM1, RAE1, RAP1A, RASSF1, RB1CC1, RBM15, RBM22, RNF114, RPA2, RPAP3, RPL23A, RPL24, RPL32, RPL6, RPS24,
RPS27, RRAGC, RRM2, RTN3, SAE1, SARAF, SCNM1, SELENOF, SELENOW, SEM1, SERINC1, SET, SF3A3, SGK1, SH2B3, SINHCAF, SKP1, SLC1A4, SLC35F2, SLC38A2, SLC3A2, SLC7A5, SNRPB2, SOD1, SRP14,
SRP9, STAG1, STEAP1, SYF2, TBC1D9, TCP1, TERF2, TERF2IP, TIMP3, TMEM50A, TMEM59, TMX2, TOP1, TOX3, TPT1, TRA2B, TRAPPC2B, TRIB1, TRIB3, TRIM44, TRIP12, TSC22D3, TSG101, TSPAN3, TSPYL1,
TSPYL5, TSR2, TTC17, TTK, TUBA1C, TUBB6, TWIST1, TXNL1, TXNL4B, TXNRD1, UAP1, UBE2A, UBE2D3, UBR4, UCHL1, UNC119B, UNG, UPF3B, UQCRFS1, USP33, WASHC2A, YPEL5, YRDC, ZFAND5, ZNF263,
ZNF266, ZNF410, ZNF84, ZNHIT6

Down-regulated or lower (321):
MEST, ITM2A, PDE1A, NHP2, CAPNS1, EMG1, PIMREG, ASNS, HSP90B1, RPL3, TALDO1, ITGB2, TMSB4X, SLC25A6, SEC61G, RTRAF, BDH2, JAK1, PPM1F, SPAG7, ACSL3, NT5DC2, EPHA2, FDPS, ERH,
TIMP1, PCBP1, TFPI2, COL1A2, NCOA4, DYNC1I2, BOLA2, RHBDL2, QARS, SRSF1, RNF138, PHLDA2, TMEM258, ZIC1, MSMO1, ATP5F1E, SRI, NPY5R, SLC25A13, PSMD7, CSE1L, RPL36, DCTPP1, CYC1, PPP1R14B,
GCSH, LGALS1, NUCKS1, CHST6, MLF2, SSR3, SSRP1, ATP5MC3, GLRX, PPIB, GMPS, ARHGDIB, PRDX6, DDX1, TRAPPC2L, GARS1, RPL30, CD63, CBX5, LRRC8D, CDH2, CAPN2, CSTB, TNKS2, MSN,
GALNT7, OLFML3, PHB2, LIPA, NDUFA1, EEF1B2, LDHA, TMEM97, LBR, ARHGAP29, CKAP4, NME4, TOMM7, GPX1, MMD, DSTN, EIF3C, GTF2H3, ID1, SRSF3, SEPTIN9, RPL7A, ILK, UQCRQ, RAI14,
TKT, FKBP1A, RCC1, SNRPD2, GPX4, TUBG1, CCNG1, FBN2, TXNDC5, SEH1L, HIRA, LOXL1, GINS4, ADAM9, PEG10, CORO1C, INSIG1, DUT, TAGLN2, FADS2, ACLY, PGD, ACAT2, FHOD1, NRDC,
COX8A, IFITM3, SRM, WARS1, HK1, FADS1, HYOU1, MRPS16, CYCS, MRPL12, RPS29, IGFBP2, HSD17B12, IMMT, MTHFD1, KRT18, SSR1, PHGDH, ATP5F1C, HSPA5, ADSL, DYNLL1, TUBB3, PDIA6, DHCR7,
MTCH2, PSMC6, LYPLA1, CTSC, S100A11, DDAH1, ACTR3, CHCHD2, XRCC5, UBA1, UCP2, SNRPA, CRELD2, AP2S1, MAP1B, GLG1, AKR1A1, NCKAP1, BZW2, PXDN, RPL10A, DBI, C1QBP, MRPL3, RPL29,
ESYT1, ANP32A, EIF4EBP1, CSNK2B, RUVBL1, EMP3, MARCKS, LAMC1, CSRP1, GNPAT, HINT1, CDK2AP1, PDIA3, HEATR1, CXADR, SLC25A5, TMSB15A, NUTF2, HMGA2, PPA1, LAP3, NDUFA13, HSD17B7, FN1, TMEM100,
MIF, SRSF2, HSPD1, RPL8, GINS2, FDFT1, CS, RPL27A, NETO2, COX6B1, ATP1B1, NAE1, GNG11, NPY1R, PLA2G4A, SH3BGRL3, ZYX, NDUFS2, SERPINH1, EIF2S3, SMS, AHCY, PCLAF, PFAS, ATP5ME,
HSPB1, ECI2, DYNLT1, TNC, PJA2, GNG5, RCN2, VCL, CDKN3, PRMT1, COL4A1, HMGCS1, GLYR1, CRLF1, NME2, ATP5PB, PFN2, PLVAP, ME2, ACTN1, ARPC1B, POGK, SKP2, ANXA2, TIMP4,
MLH1, PLCXD1, LIN28A, LAMB1, TUBB4B, SERPINE2, MMP1, TOMM70, PSMG2, IDH1, SSR2, FSCN1, SOX11, HMGN3, RGS2, COL4A2, ACADM, H4C3, GPI, FZD2, SSR4, NUP88, HDAC1, ARF3, DHCR24,
SLC26A2, AKR1B1, PLS3, SCD, VIM, CUTA, NDUFV2, PGAM1, ECM1, ACTG1, ARHGEF6, PDGFC, MYH10, MAGED1, PSAT1, CYP51A1, TPM4, ALDH7A1, RGS5, UGP2, TUBA1A, LRRC17, BANF1, MMADHC, ZMIZ1,
RPS9, CBS, STRA13, ADH5, TMEM109, SLIRP, AP2M1, CDK4, CNDP2, ALDOA, CNN3, MLLT11, GSTO1, CLIC1, MT2A, PFN1, COX5A, SOX9, P4HB, SLC20A1, IER3
